Organism: Homo sapiens
Source: Enrichr library LINCS L1000 Chem Pert Consensus Sigs
Set type: genes differentially expressed after treatment with a drug or compound
Resource: https://maayanlab.cloud/sigcom-lincs/#/Download

Up-regulated or higher (246):
ABHD2, ACAT1, ACTG2, ADI1, ADO, AKAP11, AKR1B1, AKR1B10, ALDH1A1, ALDH1A3, AMIGO2, ANXA3, APLP2, ARAP2, ARG2, ARHGAP22, ARHGEF12, ARHGEF3, ARL8B, ATP2A2, ATP8A1, AZGP1, BASP1, BEX4, BLNK,
BSG, C1QTNF3, C2CD5, CALB1, CAST, CCDC86, CCL19, CD40, CD44, CD52, CDC25B, CKLF, CKM, COG5, COL4A3, COL4A5, COQ2, COQ8A, COTL1, CPD, CSRP1, CXCL13, DCAF16, DCK, DHRS2,
DKK1, DLC1, DLD, DLK1, DNM1L, DPYD, ECM1, EGR2, ELN, EPCAM, EPHB4, EVI2A, EXT1, F2R, FABP7, FAM216A, FAM3C, FBLN1, FBLN5, FBN1, FDX1, FGFR3, FHOD3, FIS1, FST,
FXYD6, G3BP1, G6PD, GALNT3, GATA6, GCLC, GDF15, GEM, GIMAP4, GLS, GLUD2, GNA15, GNAS, GOLGA8A, GOT1, GPX2, GSN, GUCY1A1, GYG1, GZMA, HHEX, HLA-DQA1, HMGCS2, HPSE, HTRA1,
ID1, ID3, IKZF1, IL18, IL1RAP, INPP4B, ITGA6, KDM3A, KRT16, KRT18, KYNU, LAMB1, LAPTM4B, LCP1, LDB3, LEF1, LGALS1, LGALS2, LGALS3BP, LOXL2, LPAR6, MAF, MAGEA12, MAGEA3, MAGEA6,
MAGEB2, MAN1C1, MAP3K5, MAP7, MB, MBP, MEF2C, MEIS1, MICALL1, MLLT11, MN1, MXRA7, MYBPC1, MYH9, MYL2, NCAPD3, NOTCH1, NR3C1, NRCAM, NUP85, NUSAP1, NXN, P3H2, PALLD, PBX3,
PBXIP1, PDGFC, PDGFRA, PDLIM5, PDLIM7, PDP1, PEG10, PERP, PFKL, PHACTR2, PIEZO1, PKIA, PLAT, PLEK2, PLOD2, PLSCR1, PRKACB, PRKCZ, PRMT1, PROM1, PRSS1, PRSS21, PTGER4, PTGS2, PTP4A1,
PTTG1, QDPR, QPCT, RAD51C, RASGRP1, REG1B, REXO2, RFC5, RHOBTB3, RIPK4, RPS27L, RUNX1, S100A8, SATB1, SC5D, SCG5, SEMA3C, SEMA4D, SERPINA4, SFRP1, SH3GLB2, SH3TC1, SIK1, SLBP, SLC16A6,
SLC30A9, SLC37A4, SLC75A1, SLC7A1, SLCO4A1, SMC1A, SOCS2, SORT1, SPEN, SPINK1, SPINK2, SPOCK1, STAP2, STAT4, STOM, SVIL, TACSTD2, TARP, TCF4, TES, TGFA, TGFB1, TGFBI, TGFBRAP1, TGM2,
THBS1, TIMP3, TLE4, TM4SF1, TMEM165, TNNI2, TPD52, TSPO, TSPYL4, TTN, UQCRQ, VAMP8, VNN1, WDR41, WLS, WWC1, WWTR1, ZEB1, ZFP36L2, ZNF586, ZWINT

Down-regulated or lower (243):
PTH2R, ENAH, BFAR, MT1G, SIX2, SYBU, BHLHE41, CXCL14, FABP4, SELENBP1, SERPING1, RARRES2, COLEC12, DCLK1, HMGCS1, ADGRG2, GPC4, CNOT4, HES1, FXR1, PLAAT3, SF3A2, FGFR1, TCTN2, EZR,
CA12, RPIA, RNF11, EEF1A2, CEBPB, ZC3HAV1, TNFAIP6, WFDC2, TAF1A, NVL, MSLN, SLC25A5, CHRDL1, DNAJA3, CD9, KDM5D, KRCC1, VAMP1, TMEM100, MMP10, KIAA0753, LSM5, CYCS, PLGRKT, AQP9,
BCHE, RBPMS, ESR1, CYB5A, MUC2, LAMP5, NME3, BTN3A2, OXA1L, ARID1A, RPS26, AHSP, CADPS2, GGCT, MMP1, SCGB1D2, SALL2, KAZN, ALPL, INHBB, SLC1A1, YWHAE, LMO3, CNIH4, CALCB,
MYLK, PLIN2, TUBB2B, LTF, NPR2, CD36, OLFM1, L1TD1, ITIH5, HOXC6, BTN3A3, MT1HL1, PMP22, ARHGAP29, TRIM8, IL11RA, FBXO28, HSPB8, NRN1, FLOT1, DDX3Y, DAXX, ASPA, SLC39A8, PGAM1,
MFAP5, CAPN1, CDKN2A, EIF1AY, SNAP25, STUB1, PIGF, TMT1A, ABCA3, ACOX2, RBM3, INSR, WNT5A, KIF14, LGALS3, SLC6A8, PLCE1, TIMP4, PSMB8, CXCL8, TRIB2, CFD, MNAT1, SELENOP, CRABP2,
ANOS1, COX7A1, ZHX2, MFSD1, LMCD1, MCF2L, CD81, METRN, COXFA4L2, HBB, SCP2, RPL39L, G0S2, DGLUCY, SLC35G2, TOMM20, SCGB2A2, MT1E, IL6, IGFBP4, PITPNC1, COL1A2, WDTC1, HOXC10, ADIRF,
ARPC2, WBP1L, SUV39H1, MAFB, DEGS1, CITED2, PLEKHS1, AGL, NTS, DCPH1, LEFTY1, HSPA8, EPS8, ABCG2, SCG2, IGFBP2, CES3, CYP4B1, ASS1, SEZ6L2, TUBB2A, STIMATE, TMEM176B, TRIM22, LY75,
AUTS2, TMPRSS3, MRPS2, ALAS2, PPDPF, CRABP1, CCK, PAN2, IFI27, GJA1, CA4, CALCA, ACKR3, CASP7, MCUR1, CXCL3, MT1X, MUC4, NTRK2, GLDC, CXCL2, CTR9, TAP1, PENK, ADM,
FMO3, MKNK2, GAL, NSG1, PFKFB3, RBM34, POSTN, EMP2, BEX1, CST1, STEAP1, PTX3, ACAT2, SAP30, PEX6, MAPKAPK2, TLE5, CIAO3, COL3A1, CRIP1, SPP1, ZNF423, USP9Y, GPER1, MECOM,
RBM6, COBL, CACNA2D2, RMND1, SLC22A4, SLC44A4, PPARG, CSTA, CRK, SATB2, MAP3K8, ROBO1, MSX1, DDAH2, MT1H, MMP3, UCHL1, MID1IP1

Gene set: Merbarone
